Organism: Homo sapiens
Source: CM4AI KOLF21J CRISPRi Gene Perturbation Atlas, Harmonizome

Up-regulated genes (244):
SPSB3, MAP3K19, DGLUCY, LANCL2, SYNJ1, TSPAN19, TMEM271, GDF7, PHGR1, GIN1, ZMYND15, ZPBP, GAPVD1, ACSM1, HAO2, ABCD2, RNASE13, LOC107986837, TPSB2, CCDC27, CX3CR1, OR5BS1, SMIM32, NAF1, PMCH,
COPZ2, CLEC5A, TTLL13, TTC9B, GPR183, SLC2A5, HLA-DQA1, FCMR, OR56B2, RTP3, ETV2, IL33, PENK, CLRN2, GYPB, REN, DNHD1, LMOD2, CLEC1A, KRTAP4-1, NSUN6, MGP, PACRG, SLC49A3, SIGLEC11,
DUSP8, HTR5A, KDM8, PRMT7, NPIPB9, CORO6, P2RY8, MLN, TGIF2, MFAP5, UBA1, MAS1, SPINDOC, TRAF3IP3, DUSP15, ASB17, RABGGTB, CRYGB, TNFSF13, TLR6, OLAH, PCDHGB1, GSC, TAS2R5, CCR4,
DUSP26, ST6GALNAC1, ASB9, CLEC4F, CHRNA6, FNBP4, FADS6, REP15, PRRT1B, SYCP3, TCFL5, CSTA, ZAR1L, POTEI, ASGR2, OR7D4, OR8D4, PKIA, F2RL1, GNG5B, SOX18, SPACA3, NRTN, PRELID3B, PKHD1L1,
TSSK1B, NUDT21, PDLIM3, NKAIN2, SOCS7, DNTTIP1, OR6J1, TBC1D3L, IL2RA, HCRTR1, PRR29, RCC1L, KLRC2, PITHD1, SPX, SLC5A7, FGF21, DNASE1L2, ANKRD62, ORAI3, BTNL9, IGFL2, LRP2BP, LBX2, CCNC,
OTUD6A, DCAF12L2, NOVA2, F2, DEAF1, DUOXA1, MYH7B, SLC7A9, EFCAB3, PHF21B, GPRC5A, PRAM1, ADGRE3, CTSE, NOTCH2NLB, GATA6, MRFAP1L1, GJA3, MCHR1, SMIM40, TBC1D10C, GPAT2, RNF167, LGALS3, NOX1,
SEC13, NFASC, CLEC4E, MAG, CCDC175, PRH2, NACA2, DNAJC1, ADAMDEC1, MS4A2, NOC2L, C2orf81, GLIPR1L2, HBA1, TIMM21, RPP38, ZNF804B, CXCL16, IL1B, EGR2, MYO1A, AQP8, PLB1, ZNF85, SSR2,
C22orf31, SCNN1B, PPP1R3G, CDC42BPB, SEMA4C, LRRN2, COXFA4L3, INO80E, SDR16C5, GLUD2, APOBEC4, BCAS1, CIMIP2C, CELF2, MS4A7, PADI6, CERKL, CCDC38, SFTPC, C2orf66, NKX6-1, ABCA8, RGS8, P2RY6, C16orf78,
TSPAN32, RGS21, KIR3DL3, SERPINA10, CPA2, SIGLEC5, MRGPRX3, TIGD1, SQOR, LMF1, MTNR1B, LRIT3, CDKN2A, CIROZ, PSPC1, CALM3, ARAP1, ANO3, NPPA, TNR, GJC2, PNPLA1, VIP, FAM25C, CAPN9,
F2RL2, GPD1, RHEX, MGMT, TTC36, NLRP9, PPP1R13L, UCP3, HTR1B, DBX2, TPTE, SYNDIG1, SPINT3, TMC1, APBB1IP, CPSF4L, AP3D1, MAGEL2, ARHGAP10

Silenced gene: KLHL36
